# CPC005 A375 6H-psb 36-10.0

Organism: Homo sapiens
Source: Enrichr library LINCS L1000 Chem Pert
Set type: genes differentially expressed after treatment with a drug or compound
Resource: https://clue.io/

Up-regulated or higher (56):
PDE4DIP, NPDC1, ABHD2, TMEM230, FPGS, ATXN7L1, HLA-DRA, HIRA, IDS, INVS, PLXDC1, IFT81, IER3IP1, GLUL, BNC2, PTPN21, ANXA11, JAK3, SSTR3, INPP5D, SPPL2B, RBFOX1, ARL2BP, AIMP2, RHOV,
ATP2A3, KNL1, CTNNA1, PLXNA1, CDC14B, GOLGB1, MBNL1, RNF34, ENPP1, NRXN2, GABRA4, NQO2, DSP, SGF29, ZNF821, NFKB2, VIPAS39, CEP72, RPA3, TNFRSF4, ELK4, GAPVD1, ARHGAP25, APMAP, ARHGAP28,
NTRK2, CRB1, ACTL7A, BCAR3, ITGB5, EPB41L1

Down-regulated or lower (85):
- AAK1 (AP2 associated kinase 1)
- ABCD3 (ATP binding cassette subfamily D member 3)
- ADAM17 (ADAM metallopeptidase domain 17)
- ADAP1 (ArfGAP with dual PH domains 1)
- AKAP13 (A-kinase anchoring protein 13)
- ARHGAP22 (Rho GTPase activating protein 22)
- ARHGEF6 (Rac/Cdc42 guanine nucleotide exchange factor 6)
- ARID3B (AT-rich interaction domain 3B)
- ATG12 (autophagy related 12)
- ATG3 (autophagy related 3)
- ATP4B (ATPase H+/K+ transporting subunit beta)
- ATP6V0A1 (ATPase H+ transporting V0 subunit a1)
- ATP6V1C1 (ATPase H+ transporting V1 subunit C1)
- B4GALT7 (beta-1,4-galactosyltransferase 7)
- BARX1 (BARX homeobox 1)
- BBS4 (Bardet-Biedl syndrome 4)
- BSPRY (B-box and SPRY domain containing)
- C2CD5 (C2 calcium dependent domain containing 5)
- CCL18 (C-C motif chemokine ligand 18)
- CCL8 (C-C motif chemokine ligand 8)
- CCNC (cyclin C)
- CDK18 (cyclin dependent kinase 18)
- CHML (CHM like Rab escort protein)
- CLEC11A (C-type lectin domain containing 11A)
- COPZ1 (coat protein complex I subunit zeta 1)
- CREBBP (CREB binding lysine acetyltransferase)
- CTF1 (cardiotrophin 1)
- CYLD (CYLD lysine 63 deubiquitinase)
- DIP2A (DIP2 acetate--CoA ligase A)
- DOCK6 (dedicator of cytokinesis 6)
- DYNLT3 (dynein light chain Tctex-type 3)
- EFCAB11 (EF-hand calcium binding domain 11)
- EIF1AX (eukaryotic translation initiation factor 1A X-linked)
- EIF2B3 (eukaryotic translation initiation factor 2B subunit gamma)
- ELAVL4 (ELAV like RNA binding protein 4)
- ENTREP3 (endosomal transmembrane epsin interactor 3)
- EPAS1 (endothelial PAS domain protein 1)
- ERAL1 (Era like 12S mitochondrial rRNA chaperone 1)
- FLT1 (fms related receptor tyrosine kinase 1)
- FMO2 (flavin containing dimethylaniline monoxygenase 2)
- FOXG1 (forkhead box G1)
- GNPAT (glyceronephosphate O-acyltransferase)
- GPRASP3 (G protein-coupled receptor associated sorting protein family member 3)
- GRIK1 (glutamate ionotropic receptor kainate type subunit 1)
- GYS1 (glycogen synthase 1)
- HFE (homeostatic iron regulator)
- HMBS (hydroxymethylbilane synthase)
- HSPG2 (heparan sulfate proteoglycan 2)
- HTR2C (5-hydroxytryptamine receptor 2C)
- IKBKE (inhibitor of nuclear factor kappa B kinase subunit epsilon)
- IL17RC (interleukin 17 receptor C)
- INF2 (inverted formin 2)
- ING1 (inhibitor of growth family member 1)
- ITCH (itchy E3 ubiquitin protein ligase)
- JAG2 (jagged canonical Notch ligand 2)
- JPT2 (Jupiter microtubule associated homolog 2)
- KIAA0894
- KLF9 (KLF transcription factor 9)
- LOC220594
- MAP3K11 (mitogen-activated protein kinase kinase kinase 11)
- MOG (myelin oligodendrocyte glycoprotein)
- MVB12B (multivesicular body subunit 12B)
- MYDGF (myeloid derived growth factor)
- NPBWR2 (neuropeptides B and W receptor 2)
- NPRL3 (NPR3 like, GATOR1 complex subunit)
- OGT (O-linked N-acetylglucosamine (GlcNAc) transferase)
- P2RY13 (purinergic receptor P2Y13)
- PPP1R14B (protein phosphatase 1 regulatory inhibitor subunit 14B)
- PRR5 (proline rich 5)
- PTPN21 (protein tyrosine phosphatase non-receptor type 21)
- RAI14 (retinoic acid induced 14)
- RELB (RELB proto-oncogene, NF-kB subunit)
- RRN3 (RNA polymerase I transcription factor RRN3)
- SCARB1 (scavenger receptor class B member 1)
- SLC27A3 (solute carrier family 27 member 3)
- SLC4A5 (solute carrier family 4 member 5)
- SMC4 (structural maintenance of chromosomes 4)
- SMYD3 (SET and MYND domain containing 3)
- SNHG20 (small nucleolar RNA host gene 20)
- SOS2 (SOS Ras/Rho guanine nucleotide exchange factor 2)
- TALDO1 (transaldolase 1)
- TANC2 (tetratricopeptide repeat, ankyrin repeat and coiled-coil containing 2)
- TGFBR2 (transforming growth factor beta receptor 2)
- TIMM9 (translocase of inner mitochondrial membrane 9)
- WASHC3 (WASH complex subunit 3)
